SNTA1 RKO knockdown GSE68219
Homo sapiens, Enrichr library RNA-Seq Disease Gene and Drug Signatures from GEO

Study: GSE68219
Set type: genes differentially expressed between conditions of a GEO RNA-seq study
Resource: http://www.ncbi.nlm.nih.gov/geo/

Up-regulated or higher (498):
ABL1, ABL2, AC004057, ACP7, AD000091, ADGRE5, AEN, AGK, AK2, AKAP12, AKIRIN1, AL589743, ALAS1, ALDH18A1, ANKRD52, APP, ARF1, ASAP1, ATF4, ATG13, ATP13A3, ATP5F1B, ATP5MJ, ATP6V0A1, ATP6V0B,
ATP6V0C, ATP6V0D1, ATP6V1B2, ATP6V1F, ATP6V1G1, AUP1, B4GALT6, BAK1, BAX, BCAT2, BCL2L1, BHLHE40, BIRC3, BRI3, BTBD10, BTG2, BUB3, BZW1, C19orf48P, C1QBP, CAMK2N1, CASP4, CBLB, CCDC85B, CCN1,
CCND2, CCNE1, CCNL2, CCP110, CD274, CD44, CD68, CDC37, CDC50A, CDCP1, CDK17, CDK20, CDK6, CDKN1A, CEBPB, CELF1, CERCAM, CH507-42P11, CH507-9B2, CHCHD2, CLCN7, CLTA, CNPPD1, CNST, CNTNAP1,
COPS6, COPS7A, CORO1C, COX20, COX5A, COX7A2L, CTSA, CTSD, CTSL, CTXN1, CYFIP2, DAP3, DCTN4, DDIT3, DDX21, DGKI, DHCR7, DLC1, DLD, DOCK4, DOT1L, DPF2, DPH2, DPM2, DRAP1,
DUSP5, DUSP6, DUSP7, DYNC1H1, DYRK3, EEF1A1P11, EEF1D, EEF2, EEIG1, EGR1, EHD1, EI24, EIF1, EIF2B2, EIF3C, EIF3F, EIF3H, EIF3L, EIF4A1, EIF4A2, EIF4B, EIF4G2, EIF6, ELL2, ENO2,
ENTPD7, EPHA2, ERCC1, EZR, FABP5, FAS, FASN, FAU, FDXR, FEM1A, FHL2, FKBP15, FKBP1A, FLII, FLNB, FLOT1, FOXD1, FRMD6, FTL, FXR2, G0S2, GADD45A, GAPDH, GARS1, GDF15,
GDI1, GEM, GEMIN5, GET3, GFM1, GFPT1, GFUS, GIPC1, GLIPR1, GLRX, GLRX3, GNG5, GOLGA7, GOT2, GRAMD1A, GRINA, GRN, GSTO1, GTPBP1, HADHB, HDAC9, HECTD3, HGF, HIF1A, HLA-A,
HLA-B, HLA-C, HMGXB3, HMOX1, HSD17B10, HSF1, HSPA9, HSPB1, HUWE1, HYOU1, IARS1, ICAM1, IER3, IFRD1, IL32, IL6ST, IMPDH1, IPO4, IRGQ, ISG20L2, ITGA5, ITGB1, ITPR3, JMJD1C, JPT1,
JUN, JUNB, JUND, KATNB1, KCTD5, KDM5B, KDM5C, KDM6B, KIAA1191, KLC2, KLHL21, LAMA1, LAMB3, LIF, LIMA1, LPIN1, LRPPRC, LRRC75A, LSS, LYPLA2, MAFG, MAP2K3, MAPK6, MAPKBP1, MARK3,
MAST2, MAST4, MAZ, MCL1, MDM2, MGRN1, MICA, MIF, MLX, MMP1, MORF4L1, MREG, MROH1, MRPL41, MT-CO2, MT-CO3, MT-CYB, MT-ND1, MT-ND4, MT-ND4L, MT1E, MT1L, MT1X, MT2A, MTCO1P40,
MTCO3P22, MTND1P23, MTND4P12, MYBBP1A, MYC, N4BP2, NABP1, NAV2, NCOA4, NEU1, NFKB2, NFKBIA, NFKBIZ, NGRN, NOLC1, NOP53, NPM1, NPM3, NRBP1, ODC1, OGT, OPTN, OSTM1, PABPC1, PALM2AKAP2,
PDCD11, PDP1, PFDN2, PGPEP1, PHLDA1, PHLDA2, PHLDA3, PHPT1, PI4K2A, PIK3R2, PLAU, PLBD2, PLCXD1, PLEKHB2, PLEKHM1, PLIN2, PLPPR2, PLXNB2, PNP, PNPLA2, PNRC2, PODXL, POLR1A, POLR3A, POLR3D,
POM121, PPAT, PPDPF, PPIA, PPP1R14B, PPP1R15A, PPP1R16A, PPP1R18, PPP1R3B, PPP2R1A, PRELID1, PRMT1, PRRC2B, PRSS22, PSAP, PSMB7, PSMC4, PSMD8, PTP4A1, PTPN1, PTPRF, PTRH1, PXN, PYCR1, QSOX1,
RACK1, RBM19, RGMB, RGPD5, RHOB, RHOC, RHOF, RIOK3, RIPK2, RNASEK, RNF114, RPL10, RPL13, RPL13A, RPL14, RPL15, RPL18, RPL18A, RPL19, RPL23, RPL23A, RPL24, RPL27, RPL28, RPL29,
RPL31, RPL32, RPL34, RPL35, RPL35A, RPL36, RPL37, RPL37A, RPL38, RPL4, RPL41P2, RPL5, RPL7, RPL7A, RPL7L1, RPL8, RPLP0, RPLP1, RPLP2, RPS11, RPS12, RPS14, RPS15, RPS16, RPS19,
RPS2, RPS26, RPS27, RPS27L, RPS28, RPS4X, RPS5, RPS8, RPSA, RRM2B, RRP12, S100A11, S100A16, S100A2, S100A6, SACK1H, SAT1, SDCBP, SEC23B, SELENOM, SENP3, SENP3-EIF4A1, SERF2, SERP1, SERPINE1,
SESN2, SF3A2, SF3A3, SFXN3, SGPL1, SH3BP5L, SHC1, SHISA5, SIK1, SIPA1L1, SLC25A39, SLC25A6, SLC4A2, SLC4A7, SLC75A1, SMURF2, SNHG32, SOD2, SPNS1, SPRY4, SPRYD3, SPSB1, SPTAN1, SQSTM1, SREBF2,
SRM, SRPRA, SSR3, ST3GAL1, ST6GALNAC4, STAM, STK17A, STK40, STRN4, SUN3, SYNGR2, TAF13, TAF9, TAP1, TAP2, TET3, TFE3, TFRC, TGFB1, TGIF1, TGOLN2, TKT, TM4SF1, TM4SF19, TMA7,
TMEM131, TMEM43, TMUB1, TNFRSF10A, TNFRSF10B, TNFRSF10D, TOB2, TOMM34, TP53INP1, TPP1, TPRG1L, TPT1, TRAF4, TRIP6, TRIR, TSEN34, TUFM, TXNIP, TXNRD1, UAP1, UAP1L1, UBA52, UBC, UBE2M, UBE2Z,
UBR4, UCP2, UGCG, UNG, UPP1, URB1, URM1, UROD, USP36, UTP4, VAT1, VPS28, WBP2, WDR35, WWC1, YBX3, YRDC, ZCCHC3, ZFP36L1, ZFYVE26, ZMAT3, ZNF672, ZNF841

Down-regulated or lower (497):
ABCE1, AC010970, ACLY, ACTB, ACTG1, ACTN1, ACTR2, ACTR3, ADAR, AHNAK, AHSA1, AK4, AKT1, ALDOA, ANKRD11, ANLN, ANP32A, ANP32B, ANP32E, ANXA2, ANXA5, API5, ARF3, ARHGAP11A, ARHGEF12,
ARL6IP1, ARPC1A, ASNS, ASPH, ASPM, ATAD2, ATP1A1, ATP5F1A, ATP6V1C1, AURKA, AXL, AZIN1, BAZ1B, BAZ2A, BCLAF1, BIRC5, BNIP2, BST2, BTF3, BUB1, BUB1B, BZW2, C11orf58, C2CD2, CACYBP,
CALM1, CALM2, CALR, CAND1, CANX, CAP1, CAPN2, CAPRIN1, CAPRIN2, CAPZB, CBX1, CBX3, CBX5, CCNA2, CCNB1, CCT2, CCT3, CCT4, CCT5, CCT6A, CCT7, CD151, CD164, CD63, CD81,
CDC20, CDC27, CDCA5, CDCA8, CDK1, CDK2, CENPE, CENPF, CHD4, CKAP2, CKAP5, CKS2, CLIC1, CLTC, CMTM6, CNBP, CPNE3, CPSF6, CSDE1, CSE1L, CSNK1A1, CSNK2A1, CTSZ, CUL1, CYCS,
DAG1, DAZAP1, DDAH1, DDX1, DDX23, DDX24, DDX39A, DDX39B, DDX46, DDX5, DDX6, DEK, DEPDC1, DHFR, DHX15, DHX9, DIAPH1, DNAJA1, DNAJB1, DNMT1, DNTTIP2, DYNC1LI2, ECT2, EIF2AK1, EIF2S2,
EIF3A, EIF4G1, ELAVL1, ENO1, EPB41L2, EPRS1, ERO1A, ESYT1, ETF1, EWSR1, FAM120A, FANCI, FEN1, FEZ2, FKBP4, FLNA, FOXM1, FUBP1, FUS, G3BP1, GANAB, GDI2, GINS1, GLO1, GMPS,
GNAS, GOLM1, GSPT1, H1-0, H2AZ1, H2AZ2, H3-3A, H3-3B, HACD3, HDAC2, HDGF, HDLBP, HEXB, HIRA, HMGA1, HMGB1, HMGB2, HMGN1, HMGN2, HNRNPA1, HNRNPA2B1, HNRNPA3, HNRNPC, HNRNPD, HNRNPDL,
HNRNPF, HNRNPH1, HNRNPH2, HNRNPK, HNRNPL, HNRNPM, HNRNPR, HNRNPU, HSBP1, HSP90B1, HSPA1B, HSPA4, HSPA5, HSPA8, HSPD1, HSPE1, IDH1, ILF2, ILF3, IPO8, IPO9, IQGAP1, IVNS1ABP, KIF11, KIF14,
KIF20B, KIF2C, KIF5B, KIFC1, KNL1, KPNA2, KPNA4, KPNB1, KTN1, LAMP1, LAPTM4A, LARP1, LARS1, LASP1, LBR, LCP1, LDHA, LDHB, LGALS1, LMNB2, LPCAT1, MAD2L1, MAGT1, MAP1LC3B, MATR3,
MCFD2, MCM10, MCM3, MCM4, MCM6, MCM7, MCMBP, METAP2, MKI67, MKLN1, MLEC, MOB1A, MORF4L2, MRFAP1, MSH6, MT-ATP6, MT-CO1, MT-ND2, MT-ND3, MT-ND5, MT-ND6, MTAP, MTATP6P1, MTCO1P12, MTDH,
MTHFD1, MTPN, MTRNR2L12, MYL12A, NAA15, NAA50, NAP1L1, NASP, NCAPD2, NCAPG2, NCKAP1, NELFCD, NIBAN2, NOMO2, NOP58, NSD2, NUCKS1, NUCLEOLIN, NUDC, NUDT21, NUP155, NUP188, NUP205, NUSAP1, OAZ1,
OSBPL8, P4HB, PA2G4, PAICS, PAPOLA, PARP1, PBK, PCBP1, PCBP2, PCNA, PDAP1, PDIA3, PDIA4, PDIA6, PEA15, PFN2, PGAM1, PGK1, PHF19, PKM, PLEC, PLK1, PLOD1, PLP2, PNN,
POLE3, PPIB, PPP1CB, PPP1CC, PPP2CB, PPP6R3, PRC1, PRDX1, PRDX3, PRKDC, PRPF8, PRRC2A, PSAT1, PSIP1, PSMA1, PSMA7, PSMC1, PSMD1, PSMD14, PSMD2, PSME3, PTDSS1, PTGES3, PTMA, PTPA,
PTTG1IP, RAB14, RAB1A, RABL6, RAC1, RACGAP1, RAD21, RAD23B, RALY, RANBP1, RANBP2, RANGAP1, RBBP7, RBM12, RBM39, RBMX, RCC1, RCN1, RECQL, RECQL4, RFWD3, RGS4, RHOA, RPL10A, RPL12,
RPL17, RPL22L1, RPL27A, RPL3, RPL3P4, RPL41, RPN1, RPN2, RPS17, RPS18, RPS24, RPS25, RPS27A, RPS3A, RPS7, RRBP1, RRM1, RTN3, SAPCD2, SCAF11, SEC16A, SEC62, SEH1L, SELENOT, SERBP1,
SET, SF3B1, SF3B2, SF3B3, SFPQ, SFT2D2, SH2B3, SKP1, SKP2, SLC38A1, SLC38A2, SLC39A14, SLC5A6, SLC7A1, SLC7A5, SMARCA5, SMC1A, SMC2, SMC4, SMTN, SNRNP70, SNRPB, SNRPD1, SOD1, SON,
SPAG5, SPCS3, SPTBN1, SRP9, SRRM2, SRRT, SRSF1, SRSF10, SRSF11, SRSF2, SRSF3, SRSF5, SRSF6, SRSF7, SSB, SSR1, SSR2, SSRP1, STARD7, STC1, STIP1, STK4, STMN1, STRAP, STT3B,
SUB1, SUMO2, SUPT16H, SURF4, SYNCRIP, TACC3, TAF15, TAGLN2, TAOK1, TARDBP, TARS1, TCAF1, TCEA1, TCOF1, TCP1, THAP12, THRAP3, TIMELESS, TM9SF3, TMBIM6, TMED2, TMED9, TMEM123, TMEM245, TMPO,
TNPO1, TONSL, TOP1, TOP2A, TOP2B, TOPBP1, TPI1, TPM3, TPM4, TPX2, TRA2B, TRAM1, TRIM28, TRIM56, TUBA1B, TUBA1C, TUBB, TUBB4B, TXNDC5, U2SURP, UBA1, UBB, UBE2D3, UBE2E1, UGT8,
UHRF1, VCP, VDAC3, WAC, WBP11, WDR1, WDR3, XPO1, XPOT, XRCC5, XRCC6, YBX1, YME1L1, YWHAB, YWHAE, YWHAQ, YWHAZ, ZDHHC20, ZNF207, ZNF438, ZNF638, ZNF770
